Set: CRCGN014_HEPG2_3H:P22
Species: Homo sapiens
Database: Harmonizome dataset Carcinogenome Chemical Perturbation Carcinogenicity Signatures
Description: tolazamide 40.0 um perturbation at 3 h in HEPG2 (Carcinogenome)
Set type: small molecule perturbation
Association: gene-small molecule perturbation associations by differential expression of gene following small molecule perturbation
Measurement: gene expression by L1000 assay

Increased expression (33):
- CCDC92 (coiled-coil domain containing 92)
- CYCS (cytochrome c, somatic)
- ABCC5 (ATP binding cassette subfamily C member 5)
- P4HTM (prolyl 4-hydroxylase, transmembrane)
- NOTCH1 (notch receptor 1)
- SFTPB (surfactant protein B)
- ETS1 (ETS proto-oncogene 1, transcription factor)
- GPER1 (G protein-coupled estrogen receptor 1)
- DIPK1A (divergent protein kinase domain 1A)
- LOC122526780 (uncharacterized LOC122526780)
- EZH2 (enhancer of zeste 2 polycomb repressive complex 2 subunit)
- SQOR (sulfide quinone oxidoreductase)
- HYOU1 (hypoxia up-regulated 1)
- TIAM1 (TIAM Rac1 associated GEF 1)
- TIMM22 (translocase of inner mitochondrial membrane 22)
- CHN1 (chimerin 1)
- STK10 (serine/threonine kinase 10)
- NUDT9 (nudix hydrolase 9)
- SSBP2 (single stranded DNA binding protein 2)
- KLHL9 (kelch like family member 9)
- SYNGAP1 (synaptic Ras GTPase activating protein 1)
- BHMT2 (betaine--homocysteine S-methyltransferase 2)
- ADRB2 (adrenoceptor beta 2)
- UFM1 (ubiquitin fold modifier 1)
- RFNG (RFNG O-fucosylpeptide 3-beta-N-acetylglucosaminyltransferase)
- EGF (epidermal growth factor)
- TRIM22 (tripartite motif containing 22)
- STAP2 (signal transducing adaptor family member 2)
- PLSCR1 (phospholipid scramblase 1)
- INPP4B (inositol polyphosphate-4-phosphatase type II B)
- CD40 (CD40 molecule)
- MKNK1 (MAPK interacting serine/threonine kinase 1)
- PIGB (phosphatidylinositol glycan anchor biosynthesis class B)

Decreased expression (28):
LDHD ZNF586 IARS2 CCNB2 BPHL NT5DC2 OXA1L TCFL5 IDH1 VDAC1 NVL TCEAL4 PRPF4 SUPV3L1 YTHDF1 PPP2R5E NUSAP1 LMX1B SFXN3 NQO2 MRPL37 CMC2 SLC2A14 UTF1 JOSD1
COQ6 DEGS1 CNIH4
